SPIRE2
Homo sapiens, Harmonizome dataset LINCS L1000 CMAP CRISPR Knockout Consensus Signatures

spire type actin nucleation factor 2 (NCBI Entrez Gene Database, 84501)

Link: https://ncbi.nlm.nih.gov/gene/84501
Set type: gene perturbation
Association: gene-gene associations by differential expression of gene A following perturbation of gene B
Measurement: gene expression by L1000 assay

Increased expression (250):
RPS4Y1, EIF1AY, ADI1, KDM5D, LGALS1, FGFR3, SLC37A4, DDX3Y, DNAJA3, CDC20, PCP4, NPM3, NPTX2, PDLIM2, NRGN, PSRC1, CLU, EPAS1, ANPEP, CST3, NR2F1, DCXR, NETO2, MXRA7, CXCL12,
BST2, DACH1, ID1, MT1M, AKR7A2, NID1, G3BP1, CDCA4, CEBPA, MYBL1, FKBP1B, SNAP25, MFHAS1, RPA3, PENK, IGFBP2, CXCL9, SERPIND1, CD9, MICAL2, SLC25A15, LSM6, SAP30, LYZ, CPVL,
TLR4, LSM5, NINJ2, ARID4A, OIP5, CFD, PLD3, HSD11B1, VPS72, FXYD6, CD302, SUB1, AURKA, HOPX, CRYM, DCLK1, SIDT2, MT1E, DPYSL2, THYN1, SORBS3, AURKB, GPNMB, APOA1, PLBD1,
THOC6, NIBAN1, NSMCE4A, IKZF1, MED28, LOC283683, SDC2, TIPRL, PPL, CAMKK2, CERK, EMX2, EMC9, YTHDF1, DPT, TSPYL5, CD52, GARS1, FST, MAEA, FEZ1, RNASE1, H1-0, NXN, NUDT1,
ATP5ME, EMP3, CCDC92, CTBP1, CCP110, GCHFR, NUPR1, MDK, STAP2, FXYD1, GPX1, CIRBP, CPNE1, C1orf115, BAX, EPHX1, NUCKS1, GAMT, CLGN, MAGED1, CDO1, BEX1, SCAND1, LEPR, ZBED1,
RAPSN, HAT1, GNAS, APLP2, CHMP6, DCPS, NME3, KRAS, SPOCK1, CPE, DAP, AKR7A3, NUDCD3, HADHA, ERLIN1, CCL5, FABP1, RNPS1, SNRNP40, CD4, CPB2, USP13, EXOSC8, TMEM158, MRPL20,
LRRC47, NCAPD2, KLHL2, SMCO4, LDOC1, APOM, ZBTB16, CCL18, H2AX, GTSE1, USP9Y, LRIG1, MEF2C, PRDX2, PFAS, LST1, ACAT2, AKR1B1, FGFR1, SRC, NSDHL, RAB8A, ECHDC2, CNOT7, PPP2R1B,
KANK2, SDC1, NFIB, CACNA2D2, AIMP2, COASY, S100A4, RXRA, GINS1, GYG1, C2CD5, S100A8, SUCLG2, FOXM1, APOB, NMT2, MT1F, HMGB1, SLC38A1, DGKZ, PHYH, CYP27A1, POLD2, CPB1, BCL7C,
TMEM106C, SUV39H1, TECR, C1orf174, MLF2, CEP57, AMBP, CCL19, TBL1X, LBR, AIMP1, CYBRD1, DERA, RORA, C4BPA, WTAP, EI24, GMPR, CDCA3, FAM114A1, PPIB, CXCR4, FKBP5, ERLIN2, ELOVL6,
ICAM2, SLC2A4RG, MAGOHB, MMP2, INPP5A, POLR2L, BARD1, PRKCZ, TSPAN4, SLC6A8, LSM2, HNRNPD, GGH, C2, RSBN1, TRAPPC4, NDRG3, REG3A, GEMIN4, PMP22, NOVA1, CHI3L1, HERC5, ZBTB18, CENPB

Decreased expression (250):
XIC, H2AC6, NFKBIE, CXCL8, HSPA6, EGR1, CLEC2B, BAMBI, PDZK1IP1, H2BC5, RCAN1, POSTN, ADM, SCD5, FCGBP, HSPA1A, ATF3, AKR1C3, KYNU, ADAM10, PMAIP1, LXN, H1-2, NRCAM, KLK10,
TNFSF10, F2RL1, VEGFA, CXCL1, GADD45A, EPCAM, OGA, CFI, CXCL5, DMTF1, ADAM28, BAG3, CA12, TPD52L1, CASP10, BHLHE41, SLC4A4, PLOD2, PODXL, PCNA, RBM47, CXCL3, MARCKS, S100A7, EMP1,
RGCC, CLTB, CST1, ATP6V1C1, PRAME, BCL3, PSMD10, SLPI, AOC1, CDKN1A, ABHD6, GBP2, OPHN1, HSPH1, TARS1, NDRG1, CEMIP, IRF1, SCGB1D2, TSPAN8, JAK1, LCN2, FGB, CRYAB, GALNT3,
CAV2, CD55, COL11A1, TNFAIP3, SHTN1, IER3, MYO1B, VLDLR, DKK1, RBM34, PLK2, HSPA2, GDI2, MMD, TCN1, RALB, SCGB2A1, MECOM, DNAJB6, SPATS2L, TGFA, KRT81, CANX, PI3, IL1B,
ITGA6, ACTA2, SSX1, DNAJA1, MAFF, DNAJB2, OPN3, LPXN, JUP, ZC3H12A, ROBO1, NMD3, DUSP5, PLXDC1, DDIT3, DNAJB9, RGS16, ITM2C, STEAP1, LAMB1, LMBRD1, KLF6, ALDH1A3, INHBA, LASP1,
SERPINB4, C3, MCM2, KLK6, KHDRBS3, SULT1C2, AKAP12, ISG20, STC1, FNDC3B, HERPUD1, SGPP1, CDK14, SERINC1, SAMD9, LYN, PALLD, CXCL2, FOSL2, CDH1, IER5, CHRNA3, MAP4K4, SLC35F2, MPPED2,
OSBPL10, KRT23, EHBP1, PMP2, PPP1R15A, CNPY3, FXR1, TIPARP, GRB7, PELI2, SERPINB1, PIEZO2, ST6GAL1, H2BC12, ASNS, SCGB2A2, NEAT1, CLDN7, SPINT2, SERPINB3, TSPAN13, KMO, S100B, UBE2L6, COG7,
RARRES1, TRH, CAPRIN1, BTF3P11, RIPK2, AREG, CSTB, JUNB, HSPA12A, MATN2, TFRC, KCNJ15, MYOF, LAMA4, ZNF195, IGF2BP2, ASS1, CYP24A1, MAPT, TCAF1, RCBTB2, CLDN10, AKR1B10, SCEL, MAP1LC3B,
ZMAT3, THBS2, LGALS4, ADGRG6, DST, AFF1, DENND1B, B3GNT2, EGR2, GALNT12, OLR1, TRIP12, PMEPA1, BACH1, COL15A1, LAMC2, MBNL2, PICALM, SERPINB2, SLC38A2, AKR1C2, OXA1L, CCN2, EMC2, SPDEF,
ERAP2, KDM5A, UGCG, DAB2, PRKCH, RGS10, ESRP1, SH3YL1, DUSP10, TSPAN1, PGGHG, CNOT4, ALDH7A1, ABLIM1, SPINK1, XBP1, ZNF83, FABP4, TRIB2, C1GALT1, HDAC9, H2BC9, COMMD3, IGBP1, PERP
